Bosutinib
Homo sapiens, Harmonizome dataset DeepCoverMOA Drug Mechanisms of Action

Link: https://pubchem.ncbi.nlm.nih.gov/compound/5328940
Set type: drug perturbation
Association: gene-small molecule associations by differential expression of gene following small molecule perturbation
Measurement: protein expression by mass spectrometry

High expression (99):
- APOB (apolipoprotein B)
- TMEM59 (transmembrane protein 59)
- LAPTM4A (lysosomal protein transmembrane 4 alpha)
- ITM2B (integral membrane protein 2B)
- NDFIP1 (Nedd4 family interacting protein 1)
- ITM2C (integral membrane protein 2C)
- NCOA4 (nuclear receptor coactivator 4)
- FGFBP1 (fibroblast growth factor binding protein 1)
- IFNGR1 (interferon gamma receptor 1)
- C4BPA (complement component 4 binding protein alpha)
- APOE (apolipoprotein E)
- NBR1 (NBR1 autophagy cargo receptor)
- LRP10 (LDL receptor related protein 10)
- SEMG1 (semenogelin 1)
- NDFIP2 (Nedd4 family interacting protein 2)
- TAX1BP1 (Tax1 binding protein 1)
- SPINT2 (serine peptidase inhibitor, Kunitz type 2)
- PCSK9 (proprotein convertase subtilisin/kexin type 9)
- TNFRSF21 (TNF receptor superfamily member 21)
- TMEM248 (transmembrane protein 248)
- AREG (amphiregulin)
- ACVR1B (activin A receptor type 1B)
- FDFT1 (farnesyl-diphosphate farnesyltransferase 1)
- DNAH12 (dynein axonemal heavy chain 12)
- APP (amyloid beta precursor protein)
- RNF149 (ring finger protein 149)
- CLK1 (CDC like kinase 1)
- F5 (coagulation factor V)
- APLP2 (amyloid beta precursor like protein 2)
- RNF130 (ring finger protein 130)
- MAP1LC3B2 (microtubule associated protein 1 light chain 3 beta 2)
- HGFAC (HGF activator)
- BMPR1B (bone morphogenetic protein receptor type 1B)
- SLC26A11 (solute carrier family 26 member 11)
- TNFRSF10B (TNF receptor superfamily member 10b)
- PSAP (prosaposin)
- HMGCR (3-hydroxy-3-methylglutaryl-CoA reductase)
- H1-0 (H1.0 linker histone)
- CDKN1A (cyclin dependent kinase inhibitor 1A)
- ADGRG1 (adhesion G protein-coupled receptor G1)
- CALCOCO2 (calcium binding and coiled-coil domain 2)
- SQSTM1 (sequestosome 1)
- MSMO1 (methylsterol monooxygenase 1)
- INPP5J (inositol polyphosphate-5-phosphatase J)
- PTPRS (protein tyrosine phosphatase receptor type S)
- TRIM2 (tripartite motif containing 2)
- SCD (stearoyl-CoA desaturase)
- UGCG (UDP-glucose ceramide glucosyltransferase)
- CDKN1B (cyclin dependent kinase inhibitor 1B)
- CYP51A1 (cytochrome P450 family 51 subfamily A member 1)
- CD63 (CD63 molecule)
- BMPR1A (bone morphogenetic protein receptor type 1A)
- CCDC158 (coiled-coil domain containing 158)
- FGB (fibrinogen beta chain)
- MVK (mevalonate kinase)
- MFGE8 (milk fat globule EGF and factor V/VIII domain containing)
- IDI1 (isopentenyl-diphosphate delta isomerase 1)
- TNFSF9 (TNF superfamily member 9)
- SQLE (squalene epoxidase)
- LSS (lanosterol synthase)
- TNFRSF10D (TNF receptor superfamily member 10d)
- PLEKHB2 (pleckstrin homology domain containing B2)
- RNF19A (ring finger protein 19A, RBR E3 ubiquitin protein ligase)
- SERINC1 (serine incorporator 1)
- PDCD4 (programmed cell death 4)
- AZGP1 (alpha-2-glycoprotein 1, zinc-binding)
- CYP24A1 (cytochrome P450 family 24 subfamily A member 1)
- COL14A1 (collagen type XIV alpha 1 chain)
- CRIM1 (cysteine rich transmembrane BMP regulator 1)
- HMGCS1 (3-hydroxy-3-methylglutaryl-CoA synthase 1)
- TMUB1 (transmembrane and ubiquitin like domain containing 1)
- PLEKHA2 (pleckstrin homology domain containing A2)
- OSMR (oncostatin M receptor)
- CERK (ceramide kinase)
- SLC43A2 (solute carrier family 43 member 2)
- MAP3K1 (mitogen-activated protein kinase kinase kinase 1)
- PLD3 (phospholipase D family member 3)
- NR3C1 (nuclear receptor subfamily 3 group C member 1)
- SDCBP (syndecan binding protein)
- GRN (granulin precursor)
- LDLR (low density lipoprotein receptor)
- FAT1 (FAT atypical cadherin 1)
- TMT1A (thiol methyltransferase 1A)
- GINM1 (glycosylated integral membrane protein 1)
- TIMP3 (TIMP metallopeptidase inhibitor 3)
- VTN (vitronectin)
- PBXIP1 (PBX homeobox interacting protein 1)
- SLC38A2 (solute carrier family 38 member 2)
- CD81 (CD81 molecule)
- LPIN1 (lipin 1)
- WIPI1 (WD repeat domain, phosphoinositide interacting 1)
- THAP9 (THAP domain containing 9)
- GSS (glutathione synthetase)
- BHLHE40 (basic helix-loop-helix family member e40)
- CLSTN3 (calsyntenin 3)
- HSPG2 (heparan sulfate proteoglycan 2)
- FBXL2 (F-box and leucine rich repeat protein 2)
- IL10RB (interleukin 10 receptor subunit beta)
- CLDND1 (claudin domain containing 1)

Low expression (100):
DUOX1 ZMYND19 RRM2 CCNA1 JPT1 UBE2C PCLAF CCNA2 CDC20 DPY19L2 RESF1 CLSPN CDCA3 CDCA5 CCNB1 DEPDC1 E2F2 MCM10 CCNE2 ESCO2 ARHGAP11A DONSON SATB2 ANLN EXO1
SLC25A36 WDR76 USP37 PIMREG SGO1 BUB1 BCAR3 MLPH TACC3 SYTL3 CDC7 GTSE1 DBF4 TPX2 G2E3 KIF20B CDC25B HMMR ZFP36L1 TRAIP TOP2A CDC6 KIF18B FANCM KIF22
SACK1D PLK1 LRR1 ENO1 TK1 DIAPH3 RAD51AP1 MTFR2 GMNN AKAP6 CCNB2 GREB1 ETV5 BUB1B NUSAP1 KIFC1 KIF11 ZNF189 TNS4 BAIAP2 NEIL3 AMD1 DLGAP5 BARD1 CENPF
KNL1 CBX2 POLQ MIS18BP1 ZFAND5 CENPE DNA2 MGLL SASS6 PTTG1 POLR1H PPRC1 SLBP JAK2 FBXO5 PRR11 JUNB UBE2S ENC1 MUTYH ECT2 DDX12P DTL BTG3 CCNE1
